CPC013 ASC 24H-BRD-K19166598-10.0
Homo sapiens, Enrichr library LINCS L1000 Chem Pert

Set type: genes differentially expressed after treatment with a drug or compound
Resource: https://clue.io/

Up-regulated or higher (22):
KIAA0753, KCNK7, COPS8, KIF18B, HOXA11, NR0B1, PTK2B, NR0B2, SMC1A, CMAS, ECEL1, CDK10, NPHS1, HUS1, NR3C1, CACNA1F, SUV39H1, KCNQ1, GAPVD1, DTNA, AHNAK, ITGA2

Down-regulated or lower (28):
ACAA2 ADAM17 ADRB3 ARHGAP25 ATXN2 BCLAF1 C11orf71 C2 CCDC59 CCL18 CHN2 CHRNG COPZ1 CXCR3 DUSP4 GATA3 GP2 HMGCR ID2 JMJD7 NPRL3 PAGR1 PIGB PRCP RNMT
RSU1 SOS2 UBE2J1
